Gene set: LJP006 LNCAP 24H-AT-7519-0.37
Species: Homo sapiens
Database: Enrichr library LINCS L1000 Chem Pert
Set type: genes differentially expressed after treatment with a drug or compound
Resource: https://clue.io/

Up-regulated or higher (80):
- ACKR3 (atypical chemokine receptor 3)
- ACSL3 (acyl-CoA synthetase long chain family member 3)
- AMPD2 (adenosine monophosphate deaminase 2)
- ANXA4 (annexin A4)
- ATP1B1 (ATPase Na+/K+ transporting subunit beta 1)
- BEX1 (brain expressed X-linked 1)
- C3AR1 (complement C3a receptor 1)
- CCL2 (C-C motif chemokine ligand 2)
- CCL20 (C-C motif chemokine ligand 20)
- CD163 (CD163 molecule)
- CD24 (CD24 molecule)
- CDKN1A (cyclin dependent kinase inhibitor 1A)
- CEMIP2 (cell migration inducing hyaluronidase 2)
- CFB (complement factor B)
- CHST1 (carbohydrate sulfotransferase 1)
- CHST15 (carbohydrate sulfotransferase 15)
- CLU (clusterin)
- COL11A1 (collagen type XI alpha 1 chain)
- CTTN (cortactin)
- CXADR (CXADR cell adhesion molecule)
- CXCL14 (C-X-C motif chemokine ligand 14)
- DNAJB6 (DnaJ heat shock protein family (Hsp40) member B6)
- EFNA1 (ephrin A1)
- ENO2 (enolase 2)
- F13A1 (coagulation factor XIII A chain)
- FGA (fibrinogen alpha chain)
- FGB (fibrinogen beta chain)
- FGG (fibrinogen gamma chain)
- FOSL2 (FOS like 2, AP-1 transcription factor subunit)
- FUCA1 (alpha-L-fucosidase 1)
- GATA6 (GATA binding protein 6)
- GDPD5 (glycerophosphodiester phosphodiesterase domain containing 5)
- GFUS (GDP-L-fucose synthase)
- GLUL (glutamate-ammonia ligase)
- GSTM3 (glutathione S-transferase mu 3)
- H2AC6 (H2A clustered histone 6)
- H2BC21 (H2B clustered histone 21)
- HADHA (hydroxyacyl-CoA dehydrogenase trifunctional multienzyme complex subunit alpha)
- HSD17B6 (hydroxysteroid 17-beta dehydrogenase 6)
- HSPB8 (heat shock protein family B (small) member 8)
- IER5 (immediate early response 5)
- IFNGR1 (interferon gamma receptor 1)
- IGFBP3 (insulin like growth factor binding protein 3)
- ILK (integrin linked kinase)
- KDM3A (lysine demethylase 3A)
- KRT19 (keratin 19)
- LAPTM5 (lysosomal protein transmembrane 5)
- LGALS8 (galectin 8)
- LMO2 (LIM domain only 2)
- LPIN1 (lipin 1)
- MAGEA3 (MAGE family member A3)
- MAGEA6 (MAGE family member A6)
- MS4A1 (membrane spanning 4-domains A1)
- MXRA5 (matrix remodeling associated 5)
- NFKBIA (NFKB inhibitor alpha)
- NPC1 (NPC intracellular cholesterol transporter 1)
- PDZK1IP1 (PDZK1 interacting protein 1)
- PIK3IP1 (phosphoinositide-3-kinase interacting protein 1)
- PLK2 (polo like kinase 2)
- PLXNB2 (plexin B2)
- PXDN (peroxidasin)
- RAB31 (RAB31, member RAS oncogene family)
- RAMP1 (receptor activity modifying protein 1)
- REEP1 (receptor accessory protein 1)
- RNASE1 (ribonuclease A family member 1, pancreatic)
- RPL31 (ribosomal protein L31)
- SCARB2 (scavenger receptor class B member 2)
- SDC2 (syndecan 2)
- SELENBP1 (selenium binding protein 1)
- SELENOP (selenoprotein P)
- SESN1 (sestrin 1)
- SHC1 (SHC adaptor protein 1)
- SLC1A1 (solute carrier family 1 member 1)
- SLC5A6 (solute carrier family 5 member 6)
- STOM (stomatin)
- TFPI (tissue factor pathway inhibitor)
- THAP11 (THAP domain containing 11)
- TNFRSF10B (TNF receptor superfamily member 10b)
- TNFRSF12A (TNF receptor superfamily member 12A)
- WT1 (WT1 transcription factor)

Down-regulated or lower (128):
ABCA8, AGA, ANP32E, ANPEP, AQP3, ASF1B, ASPM, ATAD2, ATF5, AURKB, BIRC5, BRCA1, C2CD5, CCNA2, CCNB2, CDC45, CDCA3, CDKN2C, CDKN3, CDT1, CENPA, CENPE, CENPF, CENPU, CEP55,
CHST2, CIT, CXCL9, DCN, DCTD, DDX3Y, DEPTOR, DHFR, DLGAP5, DSCC1, EMP2, ESPL1, ETV1, EZH2, F3, FANCI, FBP1, FEN1, FOXM1, GINS1, GINS2, GTSE1, H1-10, H2AX, H2AZ2,
HBB, HELLS, HMGB2, HMGB3, HMMR, HSDL2, IGFBP5, JPT1, KDM5D, KIF11, KIF15, KIF18B, KIF20A, KIF4A, KLK11, KRT14, LGR5, LMNB1, MCM10, MCM4, MCM5, MCM7, MELK, MKI67, MYBL1,
MYBL2, MYH11, MYLK, NCALD, NDC80, NEIL3, NFIB, NIBAN1, NQO1, NUP85, NUP93, NUSAP1, PBK, PCDH9, PCLAF, PDGFRA, PIMREG, PLK1, POLE2, PRC1, PRIM1, PSRC1, PTTG1, RAB11FIP1, RAD51C,
RANBP1, RELN, RGS1, RNASEH2A, RPA3, RRM2, SATB1, SERPINB5, SMC2, SMC4, SPAG4, SPC25, STMN1, TACC3, TAGLN, TBC1D31, TFF3, TMPO, TMSB15A, TMX4, TOP2A, TPX2, TRMT5, TSPAN8, TXN,
UBE2C, UBE2S, ZEB1
